Set: DPH6
Organism: Homo sapiens
Source: Harmonizome dataset CM4AI KOLF21J CRISPRi Gene Perturbation Atlas
Set type: gene perturbation
Association: gene-gene perturbation associations by differential expression of gene A following perturbation of gene B
Measurement: gene expression by RNA-seq
diphthamine biosynthesis 6.  (NCBI Entrez Gene Database, 89978)

Increased expression (218):
IL31RA, EQTN, SLC6A3, SLC5A9, AKR7L, PRPF39, IGFL3, KLRK1, BSND, IL22RA1, HCRTR1, NR1H4, DNAJC5G, TNFRSF14, ITK, CLDN9, PRB4, PTPRR, PLVAP, TPBGL, SLFN11, INHBA, SOX1, TEX13B, MAGEA2,
CD163, BMP8B, ARHGAP36, CD300A, LILRB3, RSPO1, SLC30A2, NUGGC, LIM2, C11orf86, UBE2U, PAX5, MTTP, PRSS41, NDST4, SLC35G5, HGD, ACVR1C, BHLHE22, DDN, TBX15, RRAD, AIFM3, TRPV5, LOC124900192,
STYXL2, IRAG2, RAG1, UNC93A, ROPN1B, CLDN16, PHF10, RHCG, SRGN, MLN, H1-6, H3-5, SMIM32, LITAFD, FAM240A, LOC124906010, CPHXL, CATSPERZ, ERFE, G6PC1, SMIM41, PHETA1, TAF9B, CYP2C8, IFIT1B,
GPR85, SASH3, S100B, S100G, CCR9, CCR3, GJD3, LOC124906892, NPIPB9, CXCL16, COX8C, DLK1, SLC25A2, TNFSF8, PROC, SAG, GC, TSPAN8, OR51M1, C15orf62, UBE2QL1, C4orf50, GOLGA6L4, HCST, GH2,
CDC20B, EBLN1, BTNL2, F2RL2, FOXE3, WNT7B, IL19, IL1A, KISS1, LRTM2, CT55, ROM1, ADGRF5, ADGRF4, ACSM4, PRSS58, RSPH10B, CELA2B, GLYATL3, DNAJB13, HRCT1, HOPX, KIAA1210, TRIM7, ORM2,
NKX6-1, GPR150, LMX1B, SLC17A3, FCER1A, PHACTR3, ART4, CD27, CTRB1, EGR2, C20orf144, IL9R, AMH, FCRL2, CRHBP, INSM1, PWP1, SLC6A20, CHST5, ARSH, OR6B3, NPC1L1, IL17D, DSPP, RAB7B,
DNAH1, LONRF2, MMP12, PRG2, RDH16, PTK6, RPEL1, FAM161B, CCDC89, METTL21C, EBI3, BMP5, GRM4, ITIH6, ANGPTL6, IFITM10, SOWAHB, CD69, PIK3R6, LCN10, RSPH1, APOL3, TNS4, FGF18, MS4A15,
ZPLD1, ANKK1, SLCO1C1, PGM5, BPIFC, GREM1, VEGFC, PARVG, CDC42EP4, DOCK6, FNIP1, PRSS48, CPAMD8, GCN1, ZIC5, WDR93, AKAP1, PMPCB, H2BC13, IGFLR1, ELAVL1, CATSPERE, NAP1L4, TEX30, EPB41,
NMRK1, NR5A2, AAGAB, FBXO45, STKLD1, RSPH9, ABCF1, PLAUR, SSRP1, RASL11B, BCAP29, NLGN3, DDX19A, FANCF, IGFBPL1, ZNF81, ACE, TMEM52

Decreased expression (85):
- BLOC1S3 (biogenesis of lysosomal organelles complex 1 subunit 3)
- LRG1 (leucine rich alpha-2-glycoprotein 1)
- WBP2NL (WBP2 N-terminal like)
- MRM1 (mitochondrial rRNA methyltransferase 1)
- PSORS1C1 (psoriasis susceptibility 1 candidate 1)
- SLC15A5 (solute carrier family 15 member 5)
- MFSD6L (major facilitator superfamily domain containing 6 like)
- SLC22A13 (solute carrier family 22 member 13)
- LRRC32 (leucine rich repeat containing 32)
- RBKS (ribokinase)
- SNTN (sentan, cilia apical structure protein)
- MAPK8IP3 (mitogen-activated protein kinase 8 interacting protein 3)
- PFKFB1 (6-phosphofructo-2-kinase/fructose-2,6-biphosphatase 1)
- RHOJ (ras homolog family member J)
- DBNDD1 (dysbindin domain containing 1)
- NWD2 (NACHT and WD repeat domain containing 2)
- DPH6 (diphthamine biosynthesis 6)
- STK31 (serine/threonine kinase 31)
- CLCNKA (chloride voltage-gated channel Ka)
- CXCL2 (C-X-C motif chemokine ligand 2)
- EBF2 (EBF transcription factor 2)
- FTO (FTO alpha-ketoglutarate dependent dioxygenase)
- DGAT2L6 (diacylglycerol O-acyltransferase 2 like 6)
- GPRC6A (G protein-coupled receptor class C group 6 member A)
- LINGO3 (leucine rich repeat and Ig domain containing 3)
- FAIM2 (Fas apoptotic inhibitory molecule 2)
- INSL3 (insulin like 3)
- RIBC1 (RIB43A domain with coiled-coils 1)
- PAH (phenylalanine hydroxylase)
- RAB36 (RAB36, member RAS oncogene family)
- KLK4 (kallikrein related peptidase 4)
- P2RX2 (purinergic receptor P2X 2)
- ZNF582 (zinc finger protein 582)
- FER1L6 (fer-1 like family member 6)
- DPRX (divergent-paired related homeobox)
- COL20A1 (collagen type XX alpha 1 chain)
- CTAGE9 (CTAGE family member 9)
- AKNAD1 (AKNA domain containing 1)
- ARHGAP30 (Rho GTPase activating protein 30)
- TGFBR3L (transforming growth factor beta receptor 3 like)
- MSR1 (macrophage scavenger receptor 1)
- TOM1 (target of myb1 membrane trafficking protein)
- RALBP1 (ralA binding protein 1)
- TP53INP2 (tumor protein p53 inducible nuclear protein 2)
- RGS6 (regulator of G protein signaling 6)
- GLS2 (glutaminase 2)
- MLLT11 (MLLT11 transcription factor 7 cofactor)
- RALGAPA2 (Ral GTPase activating protein catalytic subunit alpha 2)
- FAM53C (family with sequence similarity 53 member C)
- SNX31 (sorting nexin 31)
- COMMD7 (COMM domain containing 7)
- LPP (LIM domain containing preferred translocation partner in lipoma)
- CHAMP1 (chromosome alignment maintaining phosphoprotein 1)
- MTMR4 (myotubularin related protein 4)
- DHDDS (dehydrodolichyl diphosphate synthase subunit)
- MARS1 (methionyl-tRNA synthetase 1)
- DPM2 (dolichyl-phosphate mannosyltransferase subunit 2, regulatory)
- DIAPH3 (diaphanous related formin 3)
- GPBP1L1 (GC-rich promoter binding protein 1 like 1)
- PRR12 (proline rich 12)
- WDR91 (WD repeat domain 91)
- PARD3B (par-3 family cell polarity regulator beta)
- ACOT6 (acyl-CoA thioesterase 6)
- MATK (megakaryocyte-associated tyrosine kinase)
- ATXN2L (ataxin 2 like)
- ZNF446 (zinc finger protein 446)
- BCAN (brevican)
- NSD2 (nuclear receptor binding SET domain protein 2)
- ZFP69B (ZFP69 zinc finger protein B)
- SLC9C1 (solute carrier family 9 member C1)
- ZBTB35 (zinc finger and BTB domain containing 35)
- GSK3A (glycogen synthase kinase 3 alpha)
- LOC102723564 (E3 ubiquitin-protein ligase HERC2-like)
- RHOA (ras homolog family member A)
- RAB42 (RAB42, member RAS oncogene family)
- LEPROT (leptin receptor overlapping transcript)
- PLLP (plasmolipin)
- ACAP3 (ArfGAP with coiled-coil, ankyrin repeat and PH domains 3)
- SEMA7A (semaphorin 7A (JohnMiltonHagen blood group))
- C17orf100 (chromosome 17 open reading frame 100)
- FMN1 (formin 1)
- NKD2 (NKD inhibitor of Wnt signaling pathway 2)
- SPATA17 (spermatogenesis associated 17)
- SLC27A4 (solute carrier family 27 member 4)
- RO60 (Ro60, Y RNA binding protein)
